Gene list: Geraniol-1500 mg/kg in CMC-Rat-Liver-5d
Species: Rattus norvegicus
Database: Enrichr library DrugMatrix
Set type: genes differentially expressed in rat or human cells and tissues after a compound
Resource: https://ntp.niehs.nih.gov/drugmatrix/

Up-regulated or higher (302):
Aadac, Abcb6, Acaa1b, Acaa2, Acad8, Acadl, Acadm, Acads, Acadvl, Acat1, Ace, Acsl4, Acsm2, Adh1c, Afg3l2, Ahcy, Akr7a3, Alb, Amacr, Ang, Ankrd13c, Apcs, Apoa1, Apoa5, Apoc1,
Apoo, As3mt, Asb8, Atf3, Atp5f1a, Atp5pb, Atp5po, Atraid, Baat, Babam2, Bag3, Bckdhb, Bkgd, Bola1, Bri3, Btg2, C13h1orf115, C1qa, C4bpb, C5h1orf50, Calm2, Ccdc126, Cd14, Cd302, Cdo1,
Cebpa, Cela1, Cept1, Cfi, Chac1, Chchd3, Chmp5, Chrac1, Churc1, Cidea, Clk4, Clns1a, Cops4, Cox14, Cox7b, Cpb2, Cpn1, Crat, Creg1, Csad, Ctsh, Cxcl1, Cyp17a1, Cyp2c6, Cyp3a18,
Decr1, Dhrs1, Dio1, Dlc1, Dnajc15, Dusp5, Echdc2, Eci3, Eif3h, Emc10, Emc3, Enc1, Ephx2, Exosc4, Fabp7, Fh, Fmc1, Fmo5, Fos, Foxa2, Ftcd, Furin, G0s2, Gadd45a, Gclm,
Gda, Glyatl2, Gmfg, Grhpr, Grpel1, Gsta2, Gstt3, Gtf2b, Gucy1b2, H1f0, Haao, Hadh, Hao2, Hdip1, Hebp1, Hexa, Hhex, HIST1H4B, Hp, Hprt1, HSD3B, Htra1, Id2, Ier2, Irak1,
Irf2bpl, Irf7, Itih4, Itpa, Jtb, Jun, Kat2b, Klf6, Klf9, Pnp, Klkb1, Kmo, Kmt2b, Lamp1, Ldhd, LOC364802, LOC690768, Ltap1, Lurap1l, Macrod1, Maob, Masp2, Mat1a, Mbl1, Mcee,
Mdh2, Mlycd, Mrpl15, Mrpl28, Mrps23, Mrps33, Mst1, Mtarc2, Mterf4, Myc, Naxd, Naxe, Ncl-ps1, Ndel1, Ndufa5, Ndufb11, Ndufb8, Ndufv2, Nedd8, Net1, Nherf1, Nipsnap1, Nipsnap3a, Nit2, Nme2,
Nme3, Npc2, Nr0b2, Nr1h4, Nrbp2, Nudt7, Nupr1, Ola1, Orm1, Osgin1, Ostf1, Otc, Pbld1, Pccb, Pck1, Pdlim1, Pfdn5, Pgcka1, Phpt1, Pigr, Plbd2, Pmpca, Pnpt1, Pnrc1, Pop5,
Prdx1, Prdx2, Prodh2, Psma5, Psma6, Psmb10, Psme1, Ptgis, Ptgr1, Pts, Rab11a, Rab17, Rab29, Rab38, Rack1, Rbbp7, Rbis, Rfc1, RGD1309362, RGD1561181, RGD1564906, Rheb, Rida, Rnaset2, Rnf128,
Rnls, Rnpep, Rpl10, Rpl10a, Rpl12, Rpl32, Rpl35a, Rpl39, Rpp14, Rps10, Rps15, Rps17, Rps19, Rps3a, Rps6, Rps7-ps20, S100a9, Sar1b, Schip1, Sdc2, Sec11c, Selenof, Selenow, Serpina10, Serpina11,
Serpina3c, Serpina3n, Serpina7, Serping1, Slc10a1, Slc25a25, Slc25a30, Slc37a4, Slco2b1, Snrnp25, Sod2, St3gal6, Stat3, Stt3b, Stx5, Sub1, Tbca, Tbce, Tfam, Tgoln2, Timm10, Timm10b, Tm4sf4, Tmed7, Tmed9,
Tmem14c, Tmem256, Tmem50a, Tmem97, Trap1, Trappc13, Trappc6a, Ttn, Txn1, Tyrobp, Ube2l6, Ugt2b15, Upb1, Uqcrh, Urod, Use1, Usp18, Usp3, Vdac2, Wbp1l, Xylb, Yrdc, Zdhhc16, Zfand6, Zfhx4,
Zfp36, Zfp36l1

Down-regulated or lower (298):
Aadat, Abcb11, Abcc6, Abhd14b, Abhd2, Abhd8, Abi1, Acly, Acox1, Acsl1, Acss2, Acy1, Adi1, Adora3, Adra2b, Adtrp, Ak2, Akap4, Akr1a1, Akr1c14, Alad, Aldh3a2, Anp32e, Aox1, Apoa2,
Apoe, Tat, Atp2b1, Atp5f1c, Atp5f1d, Atp5mc1, Avpr1a, Azgp1, Banf1, Btf3, Canx, Cavin3, Cbs, Ccdc167, Ccdc47, Cd74, Cdc42, Cdh17, Ces1c, CES5, Cfap20, Cideb, Cltc, Clu, Cmbl,
Coa5, Copb2, Cops9, Cp, Cpt1a, Creld2, Crym, Csrp1, Cth, Cxcl12, Cyb5a, Cycs, Cyp1a2, Cyp2a2, Cyp2c11, Cyp2c22, Cyp2e1, Cyp2f4, Cyp3a23-3a1, Cyp3a9, Cyp4f6, Cyp7a1, Dgat2, Dmgdh, Dpp4,
Dpys, Dstn, Dus1l, Dynlt3, Eef1b2, Eef2, Ehhadh, Eif5, Eif5b-ps1, Enpp2, Enpp3, Ephx1, Erp29, Esd, Etfb, Ethe1, Fabp1, Fads1, Fasn, Fbl, Fbp1, Fetub, Fgfr2, Fmo1, Fth1,
Gabarap, Gars1, Gbe1, Gc, Gckr, Gdi2, Gjb1, Gk, Glod5, Gnb1, Gnmt, Gspt1, Gsta3, Gys2, Hacl1, Hadhb, Hal, Hmga2, Hmgn1, Hnrnpa1, Hrg, Hsd17b6, Hspa5, Ibsp, Igfbp3,
Insig2, Isca2, Jchain, Kdelr1, Khk, Klf15, Kynu, Lage3, Lamp2, Lamtor2, Lcat, Ldha, Ldhal1, Lhpp, Lman1, LOC100125365, LOC120101643, LOC120102456, LOC679725, LOC685548, Lsr, Ltbp4, Manf, Map2k5, Marchf6,
Mgat3, Mgmt, Mgst1, Mif, Mpc1, Mpnd, Mrfap1, Mrps16, Mrps35, Mrps5, Msmo1, Msrb1, Mtarc1, Mvd, Nap1l4, Napa, Ncln, Ndufa3, Ndufb10, Ndufs7, Nlgn2, Npm1, Nptxr, Nr1h3, Nrep,
Nsdhl, P2ry2, Pah, Papss2, Pcbp1, Pdia3, Pecr, Pemt, Perp, Pfkfb1, Pgam1, Pgap6, Pgk1, Pgrmc2, Phb2, Phlda3, Pklr, Plaa, Plg, Pmvk, Pnpla2, Pc, Pon1, Popdc2, Ppa1,
Ppp1ca, Ppp1r3c, Ppp2cb, Prdx4, Proc, Prodh1, Prph, Prps1, Psma1, Psma4, Psmb4, Psmc2, Psmd2, Psmd3, Puf60, Pxmp2, Rab6a, Rad23b, Rarres2, Rbm10, Rbp1, Rcl1, Retsat, RGD1563521, RGD1565157,
RGD1565889, Rmnd5a, Rnase4, Rpl6, Rps11, Rps20, Rps8, Rpsa, RT1-Da, Sc5d, Scp2, Sdf2l1, Sdf4, Sdhb, Sds, Secisbp2l, Serbp1, Serpina3m, Serpind1, Sert1, Shmt2, Sigmar1, Slc22a1, Slc27a2, Slc38a3,
Slc39a4, Slpi, Smad5, Smim14, Snw1, Snx3, Sorbs1, Spop, Spp2, Srd5a1, Stac3, Stmn1, Suclg1, Sult1a1, Sult1e1, Swi5, Syvn1, Tacr1, Tagln2, Taldo1, Tardbp, Tcp1, Tln2, Tm9sf2, Tmbim6,
Tmem135, Tmem176a, Tmem205, Tmpo, Tprg1l, Trappc1, Tsc22d1, Tsku, Tspan31, Tst, Ttc13, Tubb4b, Ubqln1, Ugdh, UGT1A6, Urah, Uso1, Vkorc1, Vps51, Wbp2, Wfdc2, Ybx3, Zfp354a
